# PLXNB3

Organism: Homo sapiens
Source: Harmonizome dataset CM4AI KOLF21J CRISPRi Gene Perturbation Atlas
Set type: gene perturbation
Association: gene-gene perturbation associations by differential expression of gene A following perturbation of gene B
Measurement: gene expression by RNA-seq

plexin B3. The protein encoded by this gene is a member of the plexin family. It functions as a receptor for semaphorin 5A, and plays a role in axon guidance, invasive growth and cell migration. Alternatively spliced transcript variants encoding different isoforms have been found for this gene. [provided by RefSeq, Sep 2009] (NCBI Entrez Gene Database, 5365)

Increased expression (256):
SELPLG, SLC22A13, RSPO3, TNFSF18, PTGFR, BHLHE40, GNAT1, DLX4, OC90, ADAT3, CLEC19A, PON1, GLUD2, NR1H4, GPR52, OR52H1, HEATR9, CX3CL1, TNFRSF6B, NXPH4, FGL1, TSGA13, ATOH1, SLC26A4, KLLN,
SPNS3, IFNK, CYP3A43, SLC34A1, CCDC166, TMEM45B, FOXP3, GRAPL, PIK3R6, ADAM29, MMP12, CEACAM21, ITIH2, RTP4, GPAT2, SPAG8, FGF7, GALP, MNX1, IRX4, ZNF396, ZBED6, COXFA4L3, CBLIF, PPP1R2B,
CCDC9B, VIRMA, YIPF7, ADGRG7, SPEM1, SPRR2A, TAF9B, MINAR2, CALHM5, KASH5, CIMIP2A, EPCIP, TBC1D3I, FAM240A, PRRT1B, ZNF593OS, C20orf204, LY6L, WDR97, LY6K, GATA2, UGT2A1, IL6, LIX1, MAG,
MAGEB1, VIT, PCDHB11, LIPJ, RGS9BP, ZNF99, TLR7, ADGRG1, GZMM, CAPN8, ALG10B, SASH3, BARX2, GLIPR1L2, S100B, MIP, SLC45A2, PGC, HLX, AQP8, PAGE4, SLC22A24, MUCL1, WNT7A, ISLR,
ISL2, IL11, IL10, TEKT1, SLC6A12, SPATA3, AQP7, DPRX, CPSF4L, CDHR5, LCN1, ADAM7, SLC6A17, NIPAL4, CYP4F22, CER1, P2RX1, LOC124909439, LMAN1L, POU4F3, GPR149, ADAM12, CNR2, DRC1, GOLGA8N,
EIF4E1B, MZB1, MOS, SPHKAP, C8orf89, KLK12, EGR4, KLK6, SPEF1, ITGB2, NT5DC4, SMIM17, DMRT1, UPK1A, RESP18, CLIC5, POF1B, DMBT1, PLEKHS1, MCIDAS, OR56A3, MORC1, MBOAT4, CCL27, RSAD2,
OR13A1, VTCN1, DCAF8L2, MSTN, TRPM8, RASSF6, SH2D6, CUX1, TIPRL, PRKN, KLRB1, GPANK1, NR2F6, ENTPD5, CFAP20DC, TP53BP1, CSNK2B, PSMD2, PRKCG, RTP1, KLHDC1, RBM44, GNGT2, ZNF446, TBC1D28,
EMILIN1, CD7, SLC1A6, SLC25A15, ASIP, SF3A1, GLT8D1, VMAC, SLC2A9, IL17C, PTAR1, ATP9B, OSTN, KCTD12, CUL9, BICC1, TRA2B, OTULINL, VPS41, PINK1, WDR91, GJA9, AFDN, MARS1, HADH,
NR1H3, GLI2, NRTN, CDH9, KIAA1586, TCERG1, ANO7, DRD3, CYP4B1, HNRNPR, ZNF653, CMC1, GATM, SEPTIN6, USP47, SLC39A13, GSK3B, MRPL47, ATP5F1E, CSP2, JPH2, ATP1B3, DCPS, PTK7, OCEL1,
SCYL1, GFY, PCBP3, ACSS3, WIPI1, RPL38, STX18, MYRF, C19orf84, MAFA, NCKAP5, MAGI2, COL10A1, MBD5, SH2D4B, GSE1, THNSL1, LIMK1, COPS9, FGF12, CCNG1, BNIP2, CTNNA3, KRABD5, WARS2,
ANKS1A, RAB5A, CFL2, ZNF443, NIPSNAP3A, MBD2

Decreased expression (108):
GTF2A1L, SPAG4, PRODH, FZD9, CCDC110, OR4D1, IQCJ, ALLC, ABCD2, CLPSL1, RERGL, POTEI, BBS5, ABCC2, IRX1, TPH1, F7, HAS1, C19orf38, NME5, HMX2, NR4A2, FGF9, UNC13C, HTR6,
C1QL2, GSDMA, PNLIPRP2, KLK14, CDH17, INSM1, RAD9B, PAPOLB, KY, DLK1, GDF7, GOLGA8R, EFCAB9, SPACDR, NPIPA8, WDR31, TMEFF1, PACSIN3, CLEC2D, NF2, LRRC3, SP140, IQCC, SMG6, ACOT2,
TRABD2A, TCTN3, MAFF, CDHR1, PDHX, TSC22D1, BCL11B, C1QTNF3, LIPI, MRPL44, PAIP1, GPHRA, RALGAPA2, FAM241B, JAKMIP1, HRC, WHR1, LIN54, SRCAP, KCNE3, SERPINF2, FBLN5, PIWIL2, SMIM41, SP100,
MC1R, INSYN1, MYT1L, CSDC2, CCND1, NFE2L2, ZNG1E, SGSH, HSPA1A, GRIN2D, SLC13A4, ZNF367, ZNF239, DNAAF9, LPAR1, DNAAF5, LRP8, FGFR1OP2, NAA40, CNKSR2, GSTK1, CDKL1, NOCT, AGO3, RNF8,
MAP3K7, SUSD4, MTMR6, PAPOLG, SPIN3, TFPT, DNAH1, EML1
